CPC006 VCAP 24H-BRD-K92317137-10.0
Homo sapiens, Enrichr library LINCS L1000 Chem Pert

Set type: genes differentially expressed after treatment with a drug or compound
Resource: https://clue.io/

Up-regulated or higher (232):
ART1, CRADD, INE1, UTP25, EIF3K, CUL9, APBB2, DTL, DPM2, DNAH6, HIGD1B, CCDC92, EIF1AX, DSG2, FBL, ERLIN1, SLC2A6, SLC35F6, JMJD7, AMT, C1orf35, ATG12, CXCL3, CD93, PLSCR3,
PAX4, CSN3, EP300, CRBN, HIP1R, CEP97, HEMK1, ETV2, ASMT, RPA1, ANKRD12, DCK, ALDH9A1, IQGAP1, CA5BP1, CFH, SLC37A4, CDKN2A, CLEC4A, DPY19L4, GABRB3, ATG9A, NKAPD1, NAXD, JPT2,
TMEM230, CDH15, ZC3H7B, ACVR1, RREB1, TP53, HLA-DRB4, TNFAIP8, PSMA7, XBP1, CBLL1, CCND1, SYNGR3, RNASET2, ANK1, LONP2, C11orf71, TLE6, PTGDR, CHRNG, GNA11, EHD1, CACNA1I, APMAP, ABAT,
FOXC2, TANK, CPD, IGFBP1, HCG4B, ANKRA2, CASKIN2, ISYNA1, CLN3, TBKBP1, GRN, ADCY2, PTPRO, SOX11, TPI1, CXCL11, CCKAR, PKP3, GLRA3, RAP1GAP, DNAJC6, APBA1, GHR, B9D2, WSB1,
RPAP1, ASIC2, UBOX5, CDK5, C19orf53, CREB1, HLA-DRA, GATD3, GLUD2, ABCA1, GUF1, SIRT3, CDHR1, EXOG, PSMB8, TMEM97, TDRD3, GOLGA2, CBFA2T2, AASS, APOE, PLPBP, TIMCC, COX7C, ADH5,
ERAP1, GNB5, IL15, PTPRF, METTL4, KIF2C, PDGFRA, ADH1B, CALU, DCAF11, BRAP, LINC01565, EDDM3B, GRM1, EPCAM, BIK, CCR9, CXCL5, HIGD2A, CCDC59, ACTL6B, ALOX5AP, ASMTL, RHOV, AK2,
DPF2, PRCP, TCP11L1, APEH, NPEPL1, APOA1, CCNA2, CYP4F11, GHRHR, FAM135A, COLGALT2, CASP10, ERAL1, ARL4D, DFFB, SORBS3, ATN1, JUN, CREB3L1, GTF2E2, REEP4, CD81, FLJ42627, CETN1, SPAG7,
PTN, KIR2DS5, ATP2B3, BAP1, PLCE1, HNRNPA3, ATP5F1D, CHRDL1, LOXL1, CTTN, NFKBIA, ABCF2, TMCC1, BNC2, SPACA9, FOXG1, OTUB1, TENT4A, PTK2B, ADAM11, ALDOB, EDEM3, NOX4, CAV2, TLCD3A,
ADCYAP1, POLD4, AMZ2, WWC2, ANKMY1, GPR22, LOC100170939, MBOAT7, AHNAK, NOC2L, RABL6, CARTPT, FBXO41, PGM1, E2F3, ANO2, IGFBP2, DNAI2, TBXA2R, ABCA4, ZNF451, ESR1, APPBP2, CNMD, FAIM,
CDK5R1, STIMATE, GATM, CEBPD, NOTCH1, KCND3, HLA-DMA

Down-regulated or lower (168):
ABAT ACKR4 ACOT7 ACOT9 ACOX1 AGBL3 AGFG1 AIF1 AKTIP ALDH3B1 ALDOA AMH ANXA2P3 APBB2 APRT ARF1 ARFIP1 ARID5A ARPC5 ASAP3 ATF5 ATM ATP2B2 ATP6V1F ATP7A
AURKA BAD BCAT1 BCKDHB BCL7A BTF3P11 C6 C6orf47 CABIN1 CADM3 CALM3 CAPN2 CAPNS1 CAPRIN1 CD24 CDC14A CDC27 CDC42EP2 CELF1 CENPC CHRNA2 CHST3 CISD1 CLIC4 CLN3
CLTB CMPK1 CNOT3 COASY COPB2 CPNE3 CSH1 CTTN CUL4B CYP2C9 DAXX DDX6 DICER1 DMP1 DNAI1 DPP6 DRD3 DTNA E2F3 EDA EID1 EIF1 EIF3H EML3 EXTL1
FCGR2C FER1L4 FGF14 FGFR2 FHL1 FLNB FMO3 FRS3 GABRE GABRQ GART GAS6 GATA2 GFI1B GFRA4 GNA11 GNB1 GPRC5B GYPE H2BC8 HAUS5 HMBS HMGCR HNRNPL HS3ST1
ICA1 IFI44L IFT74 IL1R1 INO80B INPP5B IRF5 ITGB5 JADE2 KCNB2 KCNK15 LILRB3 LPGAT1 LSR MRPL19 MYL9 NIBAN1 NOLC1 NPC1 NR2F6 NRCAM NUS1P3 OSBPL7 PAICS POLR1HASP
PREPL PRKACA PSMG1 PTK2 RACK1 RECK RRN3 RRP12 RXYLT1 SESN1 SMNDC1 SPTAN1 STK25 TASP1 TBC1D16 TBX10 TEDC2 THAP11 TMEM242 UBE3B UBE3C WNT6 YRDC ZMYM2 ZNF783
ZNF787 ZNF79 ZNF839 ZNF84 ZNF862 ZNF93 ZNHIT1 ZNHIT2 ZNHIT3 ZNHIT6 ZNRF4 ZP2 ZPBP ZRSR2 ZSCAN12 ZSCAN16 ZYX ZZEF1
